Organism: Homo sapiens
Source: Enrichr library FANTOM6 lncRNA KD DEGs
Set type: genes differentially expressed after knockdown, knockout, mutation or overexpression of the named gene
Resource: https://fantom.gsc.riken.jp/6/

Up-regulated or higher (200):
ABCA6, ABHD14A, ABHD14A-ACY1, ACOX2, ACVRL1, ADAMTS1, ADAMTS5, AGTRAP, ALDH1A1, ALDH3B1, ALG5, AMIGO2, ANKRD13C-DT, ARID5B, ARSG, AZIN2, BBOF1, BNC2-AS1, BSCL2, C11orf71, C1orf54, C1QTNF6, CARD16, CCDC74B, CCNG2,
CCS, CD2BP2-DT, CD40, CD68, CDNF, CEBPD, CFAP263, CHCHD10, CNBD2, COL3A1, CPXM1, CROCC, CTH, CTSO, CYB5R1, CYP1B1, DBP, DDRGK1, DGCR6, DHRS3, EID2B, EPHX1, ERCC6L2-AS1, F2RL2, FAM162A,
FAM43A, FAXDC2, FKBP7, FOXL2, FOXL2NB, FOXQ1, GBP2, GCHFR, GDAP1, GJA1, GLDN, GM2A, GMPR, GNPDA1, GPR85, GXYLT2, HAAO, HMGN5, HOMEZ, HTR2B, HVCN1, HYKK, IFI35, IFITM1, IGFLR1,
INAFM1, JAK3, JARID2, KCND1, KLF9, LBH, LGALS3BP, LINC01023, LINC01391, LINC03011, LIPA, LOC105373383, LOC642361, LPAR3, LRRC17, LRRN4CL, LXN, LY6S-AS1, LYSET, MAGED4, MAGEH1, MAP3K8, MINCR, MMP1, MN1,
MR1, MTUS1, MYORG, NAPRT, NDRG4, NMNAT1, NR1H3, NR2F1, NYNRIN, OCEL1, ORAI3, OTULINL, PAK3, PARD6G-AS1, PBXIP1, PCYOX1L, PDCD4, PDE7B, PGAP3, PHYH, PIK3CD-AS2, PIK3IP1, PLAAT4, PLEKHA4, PLPP6,
PLTP, PNRC1, PODNL1, PPP1R3C, PROCR, PRSS35, PTGER4, PTGES, PTX3, RAET1G, RASL11A, RASL12, RASSF4, RBM48, REEP6, RGN, RGS2, RHBDD3, RIDA, RN7SL521P, ROM1, RTN2, SALL2, SEMA3D, SEMA4G,
SEZ6L2, SHC4, SIDT2, SLC16A14, SLC16A4, SLC18B1, SLC29A3, SLC35A1, SLC49A4, SLC67A1, SLC67A2, SLC7A8, SNHG11, SPACA9, SPRY1, SRRD, SSH3, SSR4P1, STRA6, SUOX, TEX29, TLCD1, TM7SF2, TMEM119, TMEM150A,
TMEM179B, TMT1A, TNS2-AS1, TOLLIP-DT, TPCN1, TRAM1L1, TRIDDENT, TRIM7-AS2, TRO, TSGA10, TSPAN10, TUFT1, TYMSOS, UBE2L6, URB1-DT, USF3, YIF1A, YTHDF3-DT, ZFPM1, ZNF415, ZNF425, ZNF525, ZNF600, ZNF608, ZNF615

Down-regulated or lower (409):
AAGAB, AASS, ABLIM1, ACADM, ACSL1, ADAM23, ADAMTS12, ADAMTS6, ADK, AGAP1, ANAPC1, ANGPT1, ANKRD26, APBA2, APBB1IP, APCDD1L-DT, APOOL, ARFGEF1, ARHGAP22, ARHGAP24, ARHGEF28, ARID1A, ARID5A, ARL13B, ARMH3,
ATG4A, ATL1, ATP8B1-AS1, ATR, AVEN, BAP1, BARD1, BATF3, BBS9, BCAR3, BIRC3, BMAL2, BMPER, BNC1, BRME1, C21orf58, C2CD2, C2orf76, CAB39L, CADPS, CCDC14, CCDC144BP, CCDC149, CCDC171, CCDC7,
CCNA2, CCNL2, CCP110, CDC73, CDCP1, CDHR3, CELF1, CENPK, CEP152, CEP192, CEP350, CEP44, CEP83, CFAP20DC, CHSY3, CLIP4, CLPB, CNIH3, COG5, COMMD10, CORO2B, COX15, CPED1, CRADD, CSMD2,
CTPS1, CWC27, CWF19L1, CXCL1, CYP26B1, DCAF6, DDX10, DIAPH2, DNAJC9, DNM2, DOCK1, DOCK2, DUS3L, DUSP1, DZIP1L, E2F1, EDIL3, EDN1, EIF2AK1, ELOVL2, ENOX2, EPB41, EPG5, EPHB2, ERC1,
ERCC4, ERICH1, ERICH5, ERRFI1, EVA1A, EVI5, EXOC6B, EZH2, F3, FAF1, FAM13B, FAM199X, FANCB, FANCL, FANCM, FAT1, FBXL17, FCHSD2, FEN1, FER, FGF1, FGGY, FHOD3, FLNB, FNBP1,
FRAS1, FRMD3, FRYL, FSIP2-AS2, FUT8, GALNT14, GATAD2A, GFM1, GFOD1, GINS1, GMCL1, GNAQ, GPC6, GPD2, GPHRA, GPHRB, GRP, GSTCD, HDAC9, HECTD2, HERC1, HS3ST3A1, HSPBAP1, HUNK, IKBKB,
IL11, IL15, ILRUN, IMMP2L, INVS, IQGAP3, IRAK1BP1, KATNBL1, KCNMA1, KCNQ5, KCNS3, KCNT2, KIAA1549L, KIF15, KIF16B, KIF4B, KIFC1, KLHDC10, KLHL42, KYAT1, LARP4B, LGR4, LIMS1, LIN9, LINC00327,
LINC00452, LINC00937, LINC01776, LOC100996437, LOC105376156, LOC122539212, LONP2, LOXL1-AS1, LPAR1, LPP, LRIG1, LZTS1, MACF1, MAGI2, MAGI3, MAMDC2, MAP3K5, MAP4, MARCHF3, MARCHF4, MAST2, MB21D2, MED27, MELK, MEMO1,
MEOX2, METTL15, METTL4, MGLL, MIPOL1, MIR199A2, MIR638, MIS18BP1, MLLT3, MNAT1, MRE11, MSH2, MSI2, MSRB3, MTBP, MUS81, MYBL1, MYO18A, NAALADL2, NAF1, NAV3, NBDY, NCAM1, NCEH1, NDC1,
NDE1, NDEL1, NETO2, NFYA, NHLRC2, NKX2-6, NLGN1, NLN, NR2F2-AS1, NRBP2, NT5DC1, NTNG1, NUAK2, NUP153, OPCML, ORC2, ORC6, PAG1, PAPPA, PAQR5, PARD3, PATJ, PAX8-AS1, PCNX2, PDSS2,
PEAK1, PHLPP1, PICALM, PIGN, PLA2G12A, PLCB4, PLEKHA2, POC1B, POC1B-GALNT4, PODXL, POFUT3, PPP2R3A, PPP6C, PRDM5, PRDM8, PRICKLE2, PRIM2, PRKAG2, PRKG1, PRR16, PRTFDC1, PSMF1, PSRC1, PTAR1, PTPRA,
RAB3B, RAD18, RAD54B, RAPGEF6, RASA1, RASGRP3, RBM27, RBMS3, RCAN1, RERE, RFX2, RGMB, RGS20, RGS7, RIC8B, RNF121, RNF19A, RNF217-AS1, RNGTT, RPL21P98, RPL8P5, RPRD1A, RPS6KA5, RPSAP52, RTKN2,
RTTN, SAMD12, SCFD2, SCN9A, SCUBE3, SDK1, SEC31A, SEMA7A, SENP7, SEPTIN2, SERPINE1, SETD5, SETDB2, SFXN2, SGCD, SGPP1, SH3RF3, SIPA1L1, SKAP2, SKIC3, SLC1A2, SLC38A6, SLC41A2, SLCO4A1, SLF1,
SMARCAD1, SMARCD3, SMCHD1, SMTN, SNCAIP, SOX11, SPC25, SPECC1, SPIDR, SPTAN1, SSBP2, STAG1, STAG3L1, STARD9, STAU2, STK3, STK33, STK4, STX16, STX16-NPEPL1, STXBP6, STYX, SUPT3H, SUV39H1, SVIL-AS1,
SYNJ2, SYT1, TANGO6, TBC1D5, TENT4A, TFCP2, THRB, TLN2, TMEM131L, TMEM192, TMLHE, TMSB15B, TNFSF4, TNIK, TOP6BL, TPST2, TRIM16, TRIM55, TRIO, TRMT11, TRMT9B, TRNP1, TRPS1, TSTD2, TTC27,
TTC28, TTLL5, TTLL7, UBASH3B, UBE2N, UBE2Q2, UBP1, UNC13B, URI1, USP37, USP40, USP54, UTRN, VEPH1, VPS13A, VPS13C, VPS33B, VRK2, WDFY2, WDFY3, WDR7, WDR70, WDR75, XPR1, ZCCHC17,
ZCCHC4, ZEB1, ZER1, ZFPM2, ZNF544, ZNF618, ZNF621, ZNF695, ZSCAN23

Gene set: DNM3OS-ASO_G0230630_AD_04-DEGs
